Set: MNX1
Species: Homo sapiens
Database: Harmonizome dataset CM4AI KOLF21J CRISPRi Gene Perturbation Atlas
Description: motor neuron and pancreas homeobox 1. This gene encodes a nuclear protein, which contains a homeobox domain and is a transcription factor. Mutations in this gene result in Currarino syndrome, an autosomic dominant congenital malformation. Alternatively spliced transcript variants encoding different isoforms have been found for this gene. [provided by RefSeq, Sep 2009] (NCBI Entrez Gene Database, 3110)
Set type: gene perturbation
Association: gene-gene perturbation associations by differential expression of gene A following perturbation of gene B
Measurement: gene expression by RNA-seq

Increased expression (203):
LTF, KNG1, TRIM50, ADIRF, KCNJ9, GRAPL, LPAR5, SLC5A7, GPR78, ITPRID1, LYVE1, AMIGO1, SPMIP3, CD22, HTR1F, WFDC13, RHOJ, NRSN1, PAX7, PTH2, RAX, AZGP1, SPAM1, PLIN1, SCGB3A1,
MAGEA2, GLUD2, CELA3A, NDST4, BATF, ARSF, DBH, SGCA, SLC10A6, SLC10A5, LVRN, C1orf146, FBXL12, LGALS7, B3GNT3, DLL4, SPDYE11, CRH, MROH2B, TMEM72, TDRD6, B3GALT2, SP7, ANKRD30B, CIROZ,
GRAP, GCSAM, ARMCX5-GPRASP2, MAGIX, FAM228A, ABCA8, HNF1A, LOC128125816, HR, TMIGD1, ACER1, LY6S, MDFIC2, C20orf204, AKR1C8, PPP4R3C, CALHM5, IRAG2, ZAR1, WNT9B, GDF9, CLTA, GPR6, SIX6, FAM187B,
RELL2, CARD18, MAP3K7CL, SLC5A8, OR2A1, PCDHA2, JAGN1, GPR83, PABPC1L2A, TARM1, SLC9A3, IL6, MSX2, CATSPERD, C3orf80, ADAMTS9, PASD1, SMIM22, RESP18, PTGIR, GLOD5, PCP2, NIPAL4, PRR23A, CCDC73,
THBD, KCNS1, SERPINB12, APOH, GAL3ST2, CCDC154, CUX1, SHOX2, ERICH4, RAD21L1, C22orf42, P2RX1, SAMD9, ITGB7, LRRC24, GPR150, SPATA16, MGP, CXorf58, GJC2, FCER1G, GOLGA8N, CLEC1A, CCNI2, RIPPLY2,
ARL13A, B4GALNT1, PRSS33, GPR61, CA5A, CLEC4A, CYTH4, GCNT3, CARD9, PSORS1C1, GCM2, LANCL3, ACKR2, NEUROD1, SYTL4, NKPD1, TEX35, ACSM6, PPP1R3A, PDCD11, ICAM2, CMPK2, AQP1, MMP9, EFCAB5,
GPRASP1, SBF2, DNAH7, HSD17B7, FADD, PCED1A, PPP3CB, TRUB2, TRPV3, C10orf67, INHA, MKI67, MEI1, MEGF9, JUP, CDS1, ACP6, ADAM23, BUB3, C8orf58, RFFL, EEF1E1, EXOSC3, PDCD4, CARD6,
RHOQ, PRDM15, TRIM24, HNRNPM, VAPA, TMEM254, CZIB, STX8, LRRC40, SLC38A4, TUBA1C, CDYL, ASPH, SH3BP4, ELL2, RYK, PEA15, FER, GPR107, IL17RA, ADAM10, LINC02798, CFAP97, GPR173, CSNK2A1,
NUDCD2, PRAF2, PLEKHH2

Decreased expression (113):
PSPN, NCF2, ZZZ3, ENTPD3, OVGP1, DNAJB7, AHSG, CD34, KIF19, PPP1R3C, ZNF436, EPN3, C1orf167, NPIPB15, IL17REL, LIPI, SGCG, GPR20, SEPSECS, SCN2B, PTGER3, SHISA7, LCN12, AKR7L, LRRC61,
FPR1, HHEX, SPMAP2L, ISM2, TACR2, DNAH12, BAHCC1, DDI2, GPR146, MINAR2, GRIN3A, FYB2, MSMP, TNN, H3C14, TMOD4, DMRT1, ARMC12, RSPH10B2, C11orf91, CTSS, F5, RTBDN, ZNF831, SYTL3,
PMS2, HPDL, NME8, ABLIM3, UPK1A, MST1, EMX1, CPNE5, CFAP54, KIAA2012, CRIP2, GIP, RUVBL2, EXOC5, TRMT5, TMEM62, GALE, TSHZ2, PLD3, TUBA1A, GRID2IP, CHLSN, TIMM8A, RAB5C, ZFAND6,
ZC3H14, RPAIN, RNF122, AP4S1, SLC25A16, CHRNB4, PCDHB5, CRIP1, CALR3, NBPF12, PYCR1, MYL12A, H3-3B, PLA2G4A, DARS2, ARSG, HM13, CWF19L2, ZNF24, PML, UBE2H, ZFAND5, CSRNP2, PLPP2, GPR27,
CEP57L1, SLC36A4, OGDHL, GRM8, TRAM1L1, NOX4, STRBP, CCDC82, RTRAF, ZNF345, PCSK7, RUSF1, PKHD1
